Organism: Mus musculus
Source: KnockTF
Method: differential expression after knockdown or knockout of a transcription factor or cofactor; direction is not given

Most changed genes, in the source's order (200):
Tbx18, Kank2, Ranbp3l, Bcas1, Lepr, Col8a2, Pisd-ps3, Cobll1, Kcnj13, Ddr2, Rest, Gpr6, S1pr3, Ttr, Slc13a4, Slc26a7, Adamts12, Sulf1, Cthrc1, Bmp5, Rdh10, Tmem64, Itga8, Tmem204, Baalc,
Sh3pxd2a, Abca9, Pou3f2, Jag1, Apold1, Bicc1, Adarb2, Ctsh, Il6st, Tmem255a, Nr2f2, Pde5a, Ncan, Crhbp, A930009A15Rik, Ankrd63, Kctd4, Tcn2, Snap25, Thsd4, Lpp, Dse, Msi2, Dlg2, Prex2,
Zfp595, Apcdd1, Tmem125, Naa11, Slc26a2, Rgs20, Aifm3, Cnr1, Lgr6, Hapln1, Vstm4, Clmn, Pde10a, Gulp1, Nr4a2, Zfp799, Tns1, Fosl2, Sctr, Adm, Sp1, Pou3f3, Rasgrp3, Arhgap29, Ypel2,
Meis2, Vgf, Nt5dc1, Dach1, Slco2b1, Efhd2, Gle1, Zic1, Ndnf, Tbc1d30, Ctnnd1, Adamts9, Aldh1l2, Crh, Abcd2, Tmpo, Ddx55, AW011738, Hs3st4, Zc3hav1, Cdh8, Tmem151a, Rbms2, Vezt, Samd4,
Tfpi, Gas2l3, Atp1a2, Abtb2, P2rx7, Zfp516, Irs4, Kctd8, Cux2, Magt1, Slc25a36, Sox8, Nrn1, Mtrf1l, Htr7, Cast, Mlip, Igsf11, Zic5, Lmna, Fam107a, Igsf1, Slc25a24, Calu, Sox11,
Amotl1, Nono, Scrt1, Tcf25, Mob3b, Kctd12b, Epha4, Egfem1, Yod1, Gng7, Mir9-2hg, Eny2, Thsd7a, Tmem25, Col23a1, Draxin, Slc8a3, Shisa3, Lrrn2, Sertad4, Ccdc3, Pde4b, Syt7, Ift52, Xaf1,
Pold3, Bmp2k, Gnal, Ctso, Col25a1, Serinc3, Tmem88, Grm4, Lacc1, Fcf1, Dleu7, Gstcd, Cdadc1, Lsm11, Trim67, Ppip5k1, Azin1, Fam171a2, Pcf11, Slc16a4, Tcp11l2, Bend5, Vstm5, Pvt1, Ankrd37,
Zeb2, Kcna6, Sh3rf1, 3110039M20Rik, Pon2, Met, Tufm, Zfp619, Suclg2, Hnrnpul2, Ecscr, St6gal2, Slc30a10, Zswim6, Dusp4, Fat1, Sbsn, Epas1, Zdhhc22, Dync2li1, Serinc5, Rab11fip3, Adra2a, Plch1, Lrch2

Perturbed factor: Brca1 (DataSet_11_202)
